# SLC29A2

Organism: Homo sapiens
Source: CM4AI KOLF21J CRISPRi Gene Perturbation Atlas, Harmonizome

Up-regulated genes (232):
COX8C, TREML1, TAS2R5, SLC9C2, LHX2, KIF14, GBX1, TNFRSF13C, PRDM4, SLC9A4, GPR137C, ACR, TMEM236, AKT1, HLCS, ODAPH, SLC2A7, ADH6, CNTN6, BTG4, PIH1D2, LOC124906892, SLC35C1, ZNF534, CHRND,
FAM227B, RPIA, SPARCL1, CPHXL2, HHATL, HRH3, CLDN5, UGT2B7, UCN3, APLP1, CCL5, TRADD, TMEM217, PPP1R27, CRHR1, GPRC6A, MOV10L1, NEK4, GOLGA6L4, ABCC9, ACTG2, SHISA7, LAMP5, SYCE3, PROKR1,
KAT7, GRM2, C22orf31, CYP2U1, GALNT9, CCNA1, KHDC1L, MISP, MMP20, ERAP2, STK32A, UBL5, CDSN, CORO6, ENPP6, SIX2, P2RY10, NAPEPLD, CLCF1, LIPJ, SEC11A, DES, MMP21, CIMIP7, COL4A1,
SMPX, PARP3, TEX26, SHCBP1, CFAP99, TEKT2, LYL1, MAEL, PON1, RPL15, CFAP65, MR1, CCBE1, P2RY13, CRHBP, TBC1D2, NUDT12, PSMA8, KIF19, PCDHA3, SPATA9, SNTN, UPK3A, GDI1, NRN1L,
ERMN, FAM3D, FSCN2, HELZ, BTC, CYP2E1, SRPK3, CD3G, FAM13A, HLA-DQA1, ADCY4, LRRC52, SERPINA11, ITPKB, TMPRSS4, POTEJ, ESR1, MC4R, HBM, RASL10A, MAGEB17, TDRD9, HHIPL2, YPEL4, RNASE6,
ZSWIM2, ACE2, ARMCX4, ZACN, PRKAR2A, NCOA2, TGM7, APLN, NLRP6, PCDHB1, C9, TEX12, PRR20G, ANXA13, MXRA5, USP50, NEB, CAVIN2, CLCNKB, PLVAP, SGMS1, NTRK2, TSKS, BCL2L15, IL22RA1,
CEACAM21, CDH22, POF1B, FXYD3, MYOC, KPNA2, PRSS54, HMGCS2, SIAH3, GATA3, ANKEF1, KRT80, TSPAN19, SPATA46, IL22RA2, MSLN, PRSS22, CD8B, ZNF177, TGM6, OR2A5, LILRA6, GREP1, KLHL1, MED13L,
KLK15, C3orf62, SPOCK3, VSTM4, ANPEP, COLEC10, CCR3, TMEM91, NKX3-2, HORMAD1, XKR3, AWAT1, PCDHAC1, PGA3, HSPA6, KIF2B, ITGB7, HRG, IL1R1, MBOAT4, MCCC2, OR7C1, EDN2, KMO, CYP1A2,
ZNF512B, CCP110, TFEC, NIM1K, IL12B, MAP3K7CL, TMA7B, FOXC2, STX11, SLC10A6, TIGD3, GDF10, AREG, CANT1, SAR1B, HMX2, PCDHGA4, SLC26A1, GNPTAB, PLEKHB1, CABP7, VWF, AQP1, NPPB, TTR,
FLYWCH2, ARID3C, CDX2, DNAJC18, NKX6-3, CD52, B3GNT3
